Organism: Homo sapiens
Source: Enrichr library LINCS L1000 Chem Pert
Set type: genes differentially expressed after treatment with a drug or compound
Resource: https://clue.io/

Up-regulated or higher (93):
- ACTG1 (actin gamma 1)
- ADAM10 (ADAM metallopeptidase domain 10)
- ADCY2 (adenylate cyclase 2)
- ADH5 (alcohol dehydrogenase 5 (class III), chi polypeptide)
- ANP32A (acidic nuclear phosphoprotein 32 family member A)
- ANXA2P1 (annexin A2 pseudogene 1)
- ANXA2P2 (annexin A2 pseudogene 2)
- AP2S1 (adaptor related protein complex 2 subunit sigma 1)
- APOE (apolipoprotein E)
- ARHGAP28 (Rho GTPase activating protein 28)
- ARHGAP35 (Rho GTPase activating protein 35)
- ARHGEF17 (Rho guanine nucleotide exchange factor 17)
- ARID4B (AT-rich interaction domain 4B)
- ASB4 (ankyrin repeat and SOCS box containing 4)
- ASMTL-AS1 (ASMTL antisense RNA 1)
- ASRGL1 (asparaginase and isoaspartyl peptidase 1)
- ATP11A (ATPase phospholipid transporting 11A)
- ATP2A3 (ATPase sarcoplasmic/endoplasmic reticulum Ca2+ transporting 3)
- ATP6V0E1 (ATPase H+ transporting V0 subunit e1)
- BCR (BCR activator of RhoGEF and GTPase)
- C2CD5 (C2 calcium dependent domain containing 5)
- C5 (complement C5)
- CA14 (carbonic anhydrase 14)
- CAV1 (caveolin 1)
- CBLL1 (Cbl proto-oncogene like 1)
- CCL25 (C-C motif chemokine ligand 25)
- CCR9 (C-C motif chemokine receptor 9)
- CD24 (CD24 molecule)
- CD40 (CD40 molecule)
- CDADC1 (cytidine and dCMP deaminase domain containing 1)
- CDH3 (cadherin 3)
- CDHR1 (cadherin related family member 1)
- COL8A2 (collagen type VIII alpha 2 chain)
- CPA4 (carboxypeptidase A4)
- CREB1 (cAMP responsive element binding protein 1)
- CREBBP (CREB binding lysine acetyltransferase)
- CRLF2 (cytokine receptor like factor 2)
- CROCC (ciliary rootlet coiled-coil, rootletin)
- CYP2W1 (cytochrome P450 family 2 subfamily W member 1)
- DIPK2B (divergent protein kinase domain 2B)
- DNAH9 (dynein axonemal heavy chain 9)
- DRD2 (dopamine receptor D2)
- EFCAB11 (EF-hand calcium binding domain 11)
- EI24 (EI24 autophagy associated transmembrane protein)
- EMC7 (ER membrane protein complex subunit 7)
- EPOR (erythropoietin receptor)
- ERLIN1 (ER lipid raft associated 1)
- FAM149B1 (family with sequence similarity 149 member B1)
- FERRY3 (FERRY endosomal RAB5 effector complex subunit 3)
- FN1 (fibronectin 1)
- FOXRED2 (FAD dependent oxidoreductase domain containing 2)
- GAA (alpha glucosidase)
- GAL3ST1 (galactose-3-O-sulfotransferase 1)
- GDI2 (GDP dissociation inhibitor 2)
- GREM2 (gremlin 2, DAN family BMP antagonist)
- GRID2 (glutamate ionotropic receptor delta type subunit 2)
- GYS1 (glycogen synthase 1)
- HEMK1 (HemK methyltransferase 1, mitochondrial release factors N(5)-glutamine)
- HESX1 (HESX homeobox 1)
- HRC (histidine rich calcium binding protein)
- HSD17B11 (hydroxysteroid 17-beta dehydrogenase 11)
- IFNA2 (interferon alpha 2)
- IL13RA1 (interleukin 13 receptor subunit alpha 1)
- ITGA4 (integrin subunit alpha 4)
- JUN (Jun proto-oncogene, AP-1 transcription factor subunit)
- KIF2C (kinesin family member 2C)
- KRIT1 (KRIT1 ankyrin repeat containing)
- MAIP1 (matrix AAA peptidase interacting protein 1)
- MNAT1 (MNAT1 component of CDK activating kinase)
- MTCL1 (microtubule crosslinking factor 1)
- MVB12B (multivesicular body subunit 12B)
- PHKB (phosphorylase kinase regulatory subunit beta)
- PPP2R5A (protein phosphatase 2 regulatory subunit B'alpha)
- PTK2B (protein tyrosine kinase 2 beta)
- RBM15B (RNA binding motif protein 15B)
- SEC22B (SEC22 homolog B, vesicle trafficking protein)
- SNCA (synuclein alpha)
- SYNGR3 (synaptogyrin 3)
- TRIM13 (tripartite motif containing 13)
- UBE2C (ubiquitin conjugating enzyme E2 C)
- VWA7 (von Willebrand factor A domain containing 7)
- ZNF783 (zinc finger protein 783)
- ZNF787 (zinc finger protein 787)
- ZNF79 (zinc finger protein 79)
- ZNHIT2 (zinc finger HIT-type containing 2)
- ZNHIT3 (zinc finger HIT-type containing 3)
- ZNHIT6 (zinc finger HIT-type containing 6)
- ZRSR2 (zinc finger CCCH-type, RNA binding motif and serine/arginine rich 2)
- ZSCAN12 (zinc finger and SCAN domain containing 12)
- ZSCAN16 (zinc finger and SCAN domain containing 16)
- ZWINT (ZW10 interacting kinetochore protein)
- ZYX (zyxin)
- ZZEF1 (zinc finger ZZ-type and EF-hand domain containing 1)

Down-regulated or lower (51):
CR2 NALF2 ADRB3 INPP5B FRMPD4 TOMM70 ELOC DTNB NR4A3 CEP72 ESRRA IARS2 IQCH AGGF1 KRT8P12 ATP5MJ HADHA FAM120A COX7C ERBB3 NR2E3 WASF3 ERG28 GTF3C2 BLTP1
COPB2 EDNRA DR1 PVR ZNF10 NR0B1 ADCK2 GPLD1 DNAH3 ZFAND5 COL4A3 AKR1C3 NR0B2 TCP11L1 KCNK10 ASGR2 PTPN13 AMOT STMN1 HCG4B COL2A1 RBKS IL16 IRF5 ASB8
NR4A2

Set: CPC006 EFO27 6H-rottlerin ncgc00025228-11-9.68
